Organism: Homo sapiens
Source: DSigDB
Evidence: expression signature from Connectivity Map microarrays

Down in HL60 cells (1):
NCKAP1L

Compound: eucatropine
